CRCGN015_HEPG2_48H:F04
Homo sapiens, Harmonizome dataset Carcinogenome Chemical Perturbation Carcinogenicity Signatures

BRD-K63993117 102.48 um perturbation at 48 h in HEPG2 (Carcinogenome)

Set type: small molecule perturbation
Association: gene-small molecule perturbation associations by differential expression of gene following small molecule perturbation
Measurement: gene expression by L1000 assay

Increased expression (535):
ANO10 BARX2 BIN2 GRAP2 PDE6G RNPEPL1 THNSL2 NSD3 TREM1 ATP9B AP3M2 DEF6 FIP1L1 CD83 PLEKHA4 POLL CXCR3 PEAK1 RUBCN CCDC7 OR10H1 BRF2 HBQ1 ACSBG2 CADPS2
PZP CD3E CD82 NOD1 DARS2 JMJD7 SLC13A3 PLA1A GNL1 ABCC4 GJD2 PSTPIP1 VAX2 IL3RA TRIM16 TRAF1 SH2D1A DERL2 HSPA1L CPT1A DOCK2 GRK6 TMCC2 NDUFS8 CDC73
MACROH2A2 CABYR DNAL4 NTM ZNF778 GZMM TRPV4 MEGF8 IL2RG SNED1 TNFRSF1B ADGRG3 SIRPG WWC3 LY9 CETP CCKBR SH2D2A PAPPA TMEM80 ITK ALDH3B1 TMEM268 CDK2AP2 LPIN2
KIF5A CCNO DDR2 FGF17 ODF1 IL16 KIF2A PCSK7 HTR1F CD37 TIMP4 CST7 GLRA2 SMARCAL1 CLUL1 STRA6 CUEDC1 PGLYRP4 DENND2B MPPED1 GDF5 HSFX2 KRT3 DNAJC13 SLAMF1
MAP1B USP9Y PIP5K1B CXCR1 ACP2 SLC20A2 TVP23B APH1B APOBEC1 ZDHHC3 DHX57 CCR5 SLC22A6 ITGA9 NPTXR ACO2 IHH STARD13 WIPF1 POMT1 CTSF GP1BA BPGM LIMS2 PCYOX1L
PCBP3 PADI1 WDR4 DOCK5 GPR52 TMEM106C IL27RA TBXAS1 STX5 POLA2 VAPB INSL3 TIAM1 FLT3LG DLX5 SEL1L3 MYL5 AMHR2 SIL1 PLEKHG5 PIGV ECPAS TCP11L1 GSTT4 UBASH3A
ADGRB1 DLX6 GOLGA7 KRT75 IL2RB DDR1 WNT5B CRELD1 THADA GTF3C5 KDM5D CD40LG C1QL1 FARP2 HOXC8 TMPRSS5 CBX5 MACROD1 POPDC2 IL17B ACP3 DENND1C ABCC3 TTPAL KDSR
IL9R ADRA2A ZAP70 SPNS1 NDRG3 LRP3 NAV2 ITGAX GRM6 SLC15A2 NHLRC2 SMCP MSH5 NSD1 CADM3 SLC9A1 PABPC3 NDST2 RDH16 UAP1 GAPDHS TFF3 PRDM16 DNAAF3 OPRL1
NGB EDAR CCS ANXA6 ACTL7B SLC22A7 AUP1 AP5S1 SORD ENTPD6 CDK5RAP2 ZBTB39 OLFM1 ATP6V0E2 MNT ZDHHC14 FAH CYB5R5 IFRD1 LRRC61 STIM1 TALDO1 SULT1C4 ASH2L DNAJB12
HSPB2 BTN3A1 TARP NAP1L4 PHF11 TOP6BL STUM TNFRSF14 POU6F1 FHIT IRAK4 NCKAP1L PRRC2B PTDSS1 GSTM5 BLM PTGDS CLUH GBP2 FYB1 PIGO ITGB2 TATDN2 DLK2 ERCC5
KCNJ9 PFKFB3 RIN3 R3HDM2 LDHC ABHD2 BHMT2 EPHB6 TMEM51 ZIM2 TBPL1 CD5 MAP3K5 GRK1 WRAP73 SNAPC5 KLK2 CCR6 GPR171 PLA2G3 RBMS3 NCR2 UCMA LTB EMID1
EIF1AY MADCAM1 FCGBP PHKA1 CYREN CHMP7 KCNJ10 FNTA MS4A5 PRSS21 NLGN4Y ADGRE5 SPART TCTN2 OMG NEMP1 BCL11B LCK TPSD1 COXFA4 JRK DTNB VSTM4 TRIM58 HSD17B1
LAG3 TRAF3 ERMP1 GML TRPV2 KCNC3 SLAMF8 TM2D1 CLDN9 GZMK SUCO EVC B3GAT3 ICOS MKRN3 CAMKK2 CH25H AP1G2 PRORP BCORL1 SASH3 SELPLG HAUS5 VDAC3 TTC19
TUT1 PELP1 SLC16A8 GPR37L1 MEGF9 NKX6-1 RTN3 KDM2A SERPINB3 DUS2 RAB3IL1 KIF21B NOL9 STK17B SOD3 FAM53B PRB2 TM7SF3 FKBP5 SIM2 CASP7 PLIN1 CPAP CA10 ALOX5
PLEKHO2 MAP4 ALG12 SNAPC3 PAX9 LY75-CD302 ABITRAM NELL1 HRH2 ALG8 RABIF SUSD6 CPLX3 PVRIG FAAP24 MGAT5 BCAS4 UBAP1 DPM2 YBX2 ZC3HAV1 PRKAR1B TRAT1 TRIM44 CHD3
CHST3 STEAP3 IKBKB ASB13 KAT5 ZNF783 MAP3K14 LOC107985101 AMBN AQP7 POMZP3 SRR CORO2B KCNAB2 C1QTNF1 CD151 CATSPERH ANK2 TMEM242 DAO BBS1 RSF1 LMX1B LTBP1 KRT33A
CTC1 RNLS OXCT2 ATL2 CCL24 ALOX5AP SLC5A7 MSI1 CLEC7A CHIT1 PLEKHA6 RARRES2 ELOVL5 DVL1 EDA2R HMCES KIFAP3 TMEM176A EBI3 CIRSR FSTL3 KRCC1 CENPO TLE3 DCLRE1A
ZC3H13 TBX21 ENTPD5 ANGPTL8 UBE2D4 GABRA6 UTY SKI SCRG1 CTNNA3 METAP1 CYP1B1 NUCB2 MAP3K19 IL10RA SLC37A1 ACKR1 CHAD MCC PRAME TP53TG5 STEAP1 CD6 CD302 KCTD7
TMEM168 MYBPC3 SPAM1 EYA2 TSC1 IGHMBP2 ST8SIA1 KLKB1 APOBEC3F IKZF4 GRIN2C SLC35E3 RBM38 SIGLEC5 MYH13 APOL6 BIRC3 TDRD12 SLC13A4 BTN3A2 ATPAF2 SLC1A2 SYNM BSCL2 PRB4
EFCC1 LYRM9 GRIP2 CDKL2 UBE4B ENTPD4 OXT ADRB3 CLCN3 KRT31 PLA2G12A SLC26A1 BLOC1S1 NR1H3 BICRAL C3AR1 PHF7 GALNT15 AKR7A3 FANCG ZFY PRKDC LHFPL6 KCNQ3 ARL2
MAP3K8 RPH3A MED31 IL23A NCF4 SCGB1D1 MYH11 PCDHB13 CWF19L1 WFDC1 ATP5F1E DERA RAB15 STOML1 HAMP SEMA4F S1PR2 GCHFR ASS1 RBBP5 DMTN LOC107987462 SLC2A8 ZNF510 PRMT2
PTCH2 SPOCK2 ZFPM1 HLA-DRB3 PAAF1 TIPARP PPWD1 CLCC1 RNF10 ROM1

Decreased expression (303):
PSMD10, CXADR, CDC20, ALDH1A1, DPYSL2, DUSP6, TEX10, PMM2, MT1X, ZNF263, DDX10, ANXA5, RHOB, FABP5, RPF1, MAPKAPK5, NT5DC2, ABHD10, PECR, ISOC1, HEBP1, YTHDF1, LAMP5, PSMA5, ABCD3,
UBA1, VPS35, PSME1, G3BP1, NR2F6, SESN1, MAFF, CAB39, GRN, UTP6, DNAJC15, COG2, MEX3D, ZNF580, TRMT13, ITFG1, SF3B4, DDX1, MTF2, ARHGAP29, LMO2, NXT2, MLF2, JADE3, SINHCAF,
FZD6, PLK2, MRPS2, LRRC17, ACLY, S100P, POLR3E, NOP53, NAP1L3, EXOSC5, TNFSF9, DDX47, ZFYVE21, NANOG, DDA1, ZBTB35, ERP29, KIF20A, FNBP1L, RAB4A, CFAP20, KXD1, PEX2, PWP1, HGS,
LHB, PPIC, FIS1, RND1, CIAO2B, TCTA, UBQLN2, CHPF, NUDC, BMP2, DNAJA2, JAM3, MTX2, FTO, USB1, ABCB7, ZNF324, NKIRAS2, PUDP, APBB3, UBA52, PPP1R3C, METTL17, SEC61G, ARF4,
TSPAN6, BBC3, PLS3, TNFRSF12A, CSRP2, BABAM1, METTL22, NDUFA9, ADAM10, COPS7A, ADRM1, SEZ6L2, CREG1, DYNLT3, CCT4, AHSA1, SPRED2, MN1, NSDHL, TDG, MORC4, MAGEB2, ZNF668, RNF34, CCNC,
HDAC3, ARHGEF3, CCDC71, MS4A6A, MRPL42, DCTN6, MOSPD1, RIC8B, FBL, USP9X, KITLG, PIK3R2, ALG13, RBM10, ALKBH1, UBE2E1, PDLIM3, ATG4A, SMC1A, LYPLA1-TCEA1, SLC38A2, NEK7, DUSP3, ADAT1, ATP5PB,
CLDN6, RAB21, MYD88, VSIG2, FBXL12, ZYX, FRY, CTNND1, ATP6AP2, CIAPIN1, IL13RA1, LAS1L, MMADHC, GNPAT, SMYD3, ORC4, GCG, EFR3A, SOWAHC, WDR46, TACC2, DOCK4, CDK5RAP1, MORF4L2, ARL5A,
MFAP2, ARVCF, SEPTIN10, UBR7, HNRNPH2, HMG20B, LOC128966570, VAT1, SALL1, IRF3, UBE2J1, NRBP1, TRIP10, DR1, KDR, TIMM17B, PRRG1, PRPF40A, RPS5, NREP, APLP1, ETV4, SLC18A2, KDM5C, HNRNPM,
PDGFRL, ERCC2, IFT88, ERH, KCTD13, CAVIN1, NME1, UGT2A3, DND1, AGL, ATP6V0C, AADAC, TMSB15B, RBM47, MAP1S, BZW2, OGFR, ZNF304, PDSS1, MARK4, EMCN, CORO1C, PSMD12, MOB3B, PLEKHA1,
RPUSD2, ADSL, CGRRF1, CUL3, GDE1, PSMA6, ETNK1, APBA3, ZNF551, CADM1, CLPX, KLHDC2, PSMD6, PIH1D1, ZNF12, CCT8, MGRN1, HDAC7, IFITM3, TXNL4B, SNRPA, CERK, PTPRK, CEBPD, SCGN,
TOGARAM1, RAP2C, APPL2, RBX1, OCEL1, P2RY14, MCTS1, ZNF211, PPP2R1A, BAAT, FKBP1C, DPP8, MCM7, CKS1B, ZFHX4, ACAA1, HAPLN1, LILRA6, GNAI3, RARS1, RPLP2, SLC25A14, MLH1, NUP37, LAD1,
FAM32A, VAMP8, ABHD17A, SNRK, RNPS1, LSR, ADIPOR2, NAA16, MT1E, TMEM186, LOC124905557, RNF40, ZNF280D, PCSK1N, STRN4, PPP1R15A, SF3A2, HARS1, COQ6, TRMT61B, CCNB1IP1, TEAD4, EXT1, HSPBP1, GET3,
TXNL1, EIF2B4, SHQ1
